Idarubicin-4 mg/kg in Saline-Rat-Heart-5d
Rattus norvegicus, Enrichr library DrugMatrix

Set type: genes differentially expressed in rat or human cells and tissues after a compound
Resource: https://ntp.niehs.nih.gov/drugmatrix/

Up-regulated or higher (271):
Bckdhb, Ube2b, Col5a1, Dusp7, Eif3a, Rtn1, Sparcl1, Clpx, Mfge8, Marchf6, Ccdc47, Ybx3, Slc30a9, Atp5mc1, Rufy1, Gpcpd1, Stmn1, Ndufb11, Schip1, Dapk1, Echs1, Dsp, Pacc1, Hibadh, Tspan3,
Bmpr2, Cdkn1a, Lman1, Tacr1, Vegfa, Plpp3, Tnrc6a, Dram2, LOC690109, Gda, Atp5f1d, Egln3, Copa, Sec11a, Ppp4r3a, Psma1, Eif5, Inpp5a, Cblb, Psma6, Copg1, Hmgb2, Id3, Dlc1, Hand1,
Plxnd1, Usp28, Arf4, Tfg, Mmp2, Ccdc141, Sccpdh, C17h6orf62-ps1, Akr1b1, Sptbn1, Scn7a, Rraga, Prc1, Nop58, Cs, Nf1, Mylk3, Ppfibp1, Ckm, Nnt, Rnf7, Acsl1, Tagln2, Mgat3, Tns1,
Akap17a, Spink8, Sorbs1, Pcmtd2, Sert1, Rtl8a, Ltbp4, Pcsk6, Slc6a8, Raly, Id1, Atp5po, Mavs, Jup, Arhgef3, Popdc2, Txnip, Slc7a6, Ivns1abp, Hrg, Pdp1, Galnt2, Srsf5, Banf1, Immt,
Thada, Gfm1, Txn1, Cisd2, Pecr, Racgap1, Pnpla2, Cd36, Gpihbp1, Selenop, Tubb5, Sdcbp, Tsc22d4, Suclg1, Bfar, Cggbp1, Sdhd, Ldb3, Pnp, Atp5pb, Srrm2, Ppp1r3c, Dyrk2, Rnase4, Hipk2,
Qki, Clu, Pgam1, Araf, Cnot7, Ahdc1, Ddit4l, Cdkn2c, Il6st, Tpm4, Ucp2, Acadm, Hip1, Cavin1, Rpp14, Wbp1l, Inhbe, Nlgn2, Ddx6, Rpl6, Ndufa5, Hmga2, Fhl1, Cbfb, Casq2,
Slc25a3, Ptpn11, Irx4, Cd48, Sult1a1, Vps51, Mdh2, Tmed2, Cryab, Ybx1, Med1, Lamp1, Ppp1cb, Marcks, Nedd4, Wdr83os, Scfd1, Dock9, Smad5, Dab2ip, Tmpo, LOC120102456, Clk4, Dlat, Tceal9,
Ccnt2, Mrps5, Kcnk3, Acaa2, Tcp11l2, Sgcb, Hacd2, Cpd, Scn4a, Atp2b1, Col6a1, Pgk1, Eln, Hspa4, Sertad2, Plpbp, Sh3bgr, Cox8b, Hspa8, Herpud1, Tmem128, Isg20l1, Fyttd1, Zc3h15-ps3, Cdc42,
Kifc1, Hmgn3, Snx3, Stard7, Sox18, Sorbs2, Nptxr, Fkbp1a, Atp5f1c, Bckdk, Zeb1, Clic2, Msl2, Ccdc80, Pdk4, Anxa1, Pts, Fat1, Rgs5, Ppm1b, Pccb, Fth1, Ehd4, Kcnt1, Atp5f1a,
Stat3, Dst, Fndc3b, Mrps7, Igfbp3, Map3k12, Srsf11, Mbtps1, Slc38a2, Uso1, Vdac3, Bzw1, Pcca, Trappc5, Wipf3, Faap24, Tmem256, Cxxc5, Mxd4, Rpsa, Inha, Kmt2b, Slc2a4, Apln, Sesn1,
Adprhl1, Pdlim5, Snw1, Pnrc1, Ptp4a3, Idh3g, Selenof, Hnrnpa1, Ndufs7, Lmod2, Glod5, Hhatl, Fabp4, Col4a1, Ldhal1, Ube2l3, Gdi2, Abi3bp, Cycs, Rhot1, Adora3

Down-regulated or lower (329):
Sod2 Eef1g Arl8b Hectd1 Slpi Dhrs7c Rbm18 Tcp1 Rnpep Ube2r2 Rps10 Acox1 Adi1 Smap2 Decr1 Brpf1 Apoo Ndufaf8 Eif2b4 Bhlhe41 Penk Mrpl16 Folr1 Mpc1 Atp5mc2
Mdh1 Cidea Hspb6 Nap1l4 Mrpl28 Tmod1 Trex1 Rbpms Tle5 Chpt1 Inpp5f Churc1 Lamtor1 Egln1 Ndufaf3 Fam162a Anapc11 Tmem150a Pcbp1 Palm2akap2 Fitm1 Psmd12 Xirp1 Crat Tcea3
Shmt2 Cacna2d1 Macrod1 Lyz2 Fam98a Phospho1 Ctsh Pdlim1 Arl1 G0s2 Clpp Akr1a1 Tubb4b Cox17 Uqcrc2 Arhgap21 Ca14 Rheb RGD1561181 Arid2 Etfb Tpm2 Hadhb Phlda1 Tbca
Ccng1 Vegfb Bag3 Rps11 Phldb1 Zfp36 Acy1 Coq7 Ccn2 Cavin2 S100a9 Igfbp5 Anpep Prp2 Acadvl Taf4 Ugp2 Tmed9 Psma5 Gpx3 Jtb Rexo4 Amfr Rps3a Uqcrh
Casq1 Psma4 Actn2 Luc7l2 Prdx2 Irf7 Ndufa3 Ehd2 Asb8 Khk Bzw2 Lgals1 Mrpl18 Psmg1 Cdv3l1 Vmp1 Rps17 Ppa1 Rbpms2 Tmem50a Fbxw5 Ubl3 Itgb1bp2 Atad1 Lamtor2
Anp32e Hspb7 Psme2 Ndufb7 Pkp2 Sln Cox5a Jam2 Pde4dip Tpm1 Mrpl42 Ndufb5 Tmem38a Klc1 Mmp14 Scn1b Prps1 Pck1 Mfap5 Vps29 Ankrd17 Baat Jade1 Myadm Cisd3
Orai1 Rps15 Pgap6 Park7 Mrps25 Ap2m1 Cpt1b Sumo3 Lgals3bp Btg2 Slc12a7 Rpl29 Urgcp Tln1 Cops4 Dgcr6 RT1-DMb Tmem9b Ptgr2 Fgl2 Psma2 Ndufa10l1 Nme2 Mrpl17 Sparc
Ndufb8 Ywhah Plcg1 Btf3 Slc25a4 Dmrt2 Rpl32 Alas1 Pmvk Plaat3 Cox7a2l Zcchc7 Tigar Kgd4 Ndufv2 Ndufb10 Habp4 Dmac1 Lama4 Pxmp2 Lsp1 Kdelr1 Trak1 Klf6 Uqcc2
Rps20 Tmcc2 C1h11orf58 Trappc2l Slc4a3 Ndufs2 Rangrf Hnrnpm Ikzf5 Ldhb Plbd2 Atp5mf Ppp6c Usp5 RT1-Da Nomo1 Npm1 Rrp1 Hspe1 Lrpprc Acyp1 Hprt1 Bsg Dcn Samm50
Csrp3 Gbe1 Rbis Nit2 Prph Sulf2 C1h19orf12 Card19 Alkbh3 Acadl Rpl10 Psmc2 Cd1d1 Oxa1l Fahd2a Psme1 Bcap31 Psmb3 Hbs1l Cox14 Pkig Adamts1 Hao2 Eef1b2 Tnni3
Rab24 Myl3 Eif3h Alas2 Arl6ip5 Nek7 Eef2 Lmcd1 Lum Akt1 Atp1b1 Rpl39 Rnf130 LOC100125365 Crym Nr0b2 Sar1b Mgll Rps8 Rps6 Tnfsf12 Fhl2 Wdr13 Pkdcc Plac8
Aqp7 Cox10 LOC100910973 Trak2 Timm21 Ehd1 Rsad2 Bpgm Srd5a3 Ibsp Ccl5 Tpt1 Mrps33 Flna Top1 Cyb5b Tmem126a Depp1 Pfdn2 Vdac2 Cuta Mmp15 Babam2 Cxcl11 Mrps9
Wls Cbx6 Ralb Gstp1 Echdc2 Gja1 Fos Slc35f5 Mrps18b Mrps30 Cd74 Npc2 Tyrobp Ldha Mrpl27 Nfib Pgm1 Cd63 Mrps16 Sod1 Ubqln4 Tnni3k Ltap1 Mif Mrpl4
Pdlim3 Mrpl45 Dusp3 Rhoa
